Gene set: CPC013 A549 24H-hy-11009-10.0
Species: Homo sapiens
Database: Enrichr library LINCS L1000 Chem Pert
Set type: genes differentially expressed after treatment with a drug or compound
Resource: https://clue.io/

Up-regulated or higher (132):
NPRL3, PRR14L, NPAS2, PLCE1, CHD5, NR4A3, LOC100507619, OSBPL7, MTMR7, CLCNKB, KLK3, KCNMA1, PPFIBP2, NPTN, SYNRG, HUS1, PIP4K2A, SHTN1, LEPR, PDK3, KCNA3, KIF17, PRDM9, APOBEC3A, JUN,
OPRPN, ICE1, MT1G, GSAP, MEIS3P1, PIGF, ITGBL1, SULT1E1, MAP4K1, TGM5, LOX, ULK2, NRTN, ABCE1, INO80B, ZNF329, ITM2B, ITCH, ZBTB24, DPYSL4, KNG1, DDAH1, ANAPC5, PDE4DIP, CPSF7,
PPIA, CDKN2A, TG, LPCAT4, ICA1, DTNA, P2RY2, WFDC8, KRT19P2, ADAP1, PRDM5, NUSAP1, CYP1A2, NTRK2, ARHGAP19, ATP6V0A1, ZNF365, MAP3K7, TAF6, NCR3, RBM42, KCNK7, BCL6, RETSAT, KDM4A,
ATOSB, HSPA13, YRDC, NEU2, IL22RA1, ITGA2B, TDRD3, PREPL, LILRB3, KRT16, NBR1, ABCA1, NOX4, NOS2, INTS9, KIF18B, KPNB1, HACL2, NRSN2, ITPR1, MAP2K2, LAMP2, TCF12, SOS2, HSPG2,
TM9SF1, SRCAP, NR4A2, FERMT2, INPP5D, OCEL1, KPNA6, CYP2W1, OGT, IL12A, PODNL1, TM4SF1, KCND3, ZSWIM8, CCL17, NPHS1, EID1, ITIH4, KIF22, PTMA, IDH3A, TCP10L3, KCNA1, HUNK, NR3C1,
HNRNPA3, IGF2R, HAVCR1, KCNJ12, RIPOR1, AFF1, SEC63

Down-regulated or lower (101):
- PIN1 (peptidylprolyl cis/trans isomerase, NIMA-interacting 1)
- GATA3 (GATA binding protein 3)
- COPZ2 (coat protein complex I subunit zeta 2)
- HROB (homologous recombination factor with OB-fold)
- SMNDC1 (survival motor neuron domain containing 1)
- CASP3 (caspase 3)
- TBP (TATA-box binding protein)
- B3GALT1 (beta-1,3-galactosyltransferase 1)
- PTK2B (protein tyrosine kinase 2 beta)
- EIF1AX (eukaryotic translation initiation factor 1A X-linked)
- PSMD2 (proteasome 26S subunit ubiquitin receptor, non-ATPase 2)
- BNC2 (basonuclin zinc finger protein 2)
- CENPM (centromere protein M)
- COPS8 (COP9 signalosome subunit 8)
- EML3 (EMAP like 3)
- ESS2 (ess-2 spliceosome associated protein)
- C2CD2 (C2 calcium dependent domain containing 2)
- RECK (reversion inducing cysteine rich protein with kazal motifs)
- AURKA (aurora kinase A)
- CRB1 (crumbs cell polarity complex component 1)
- CCL5 (C-C motif chemokine ligand 5)
- AMACR (alpha-methylacyl-CoA racemase)
- EHMT1 (euchromatic histone lysine methyltransferase 1)
- HAND2 (heart and neural crest derivatives expressed 2)
- DKK3 (dickkopf Wnt signaling pathway inhibitor 3)
- SGCB (sarcoglycan beta)
- RHOV (ras homolog family member V)
- CHD9 (chromodomain helicase DNA binding protein 9)
- STAT5B (signal transducer and activator of transcription 5B)
- JADE2 (jade family PHD finger 2)
- ARHGAP25 (Rho GTPase activating protein 25)
- APOC4 (apolipoprotein C4)
- AQP1 (aquaporin 1 (Colton blood group))
- CD86 (CD86 molecule)
- DNTTIP2 (deoxynucleotidyltransferase terminal interacting protein 2)
- CHI3L1 (chitinase 3 like 1)
- ELK4 (ETS transcription factor ELK4)
- ARHGAP28 (Rho GTPase activating protein 28)
- HADHB (hydroxyacyl-CoA dehydrogenase trifunctional multienzyme complex subunit beta)
- DNAJC4 (DnaJ heat shock protein family (Hsp40) member C4)
- ARID5B (AT-rich interaction domain 5B)
- STX1A (syntaxin 1A)
- CIITA (class II major histocompatibility complex transactivator)
- NGRN (neugrin, neurite outgrowth associated)
- CHMP6 (charged multivesicular body protein 6)
- CHIC2 (cysteine rich hydrophobic domain 2)
- BCR (BCR activator of RhoGEF and GTPase)
- CHD3 (chromodomain helicase DNA binding protein 3)
- DDX19A (DEAD-box helicase 19A)
- C2 (complement C2)
- EIF4E2 (eukaryotic translation initiation factor 4E family member 2)
- TMCO1 (transmembrane and coiled-coil domains 1)
- DSP (desmoplakin)
- DIAPH1 (diaphanous related formin 1)
- AUH (AU RNA binding methylglutaconyl-CoA hydratase)
- ATP6V1D (ATPase H+ transporting V1 subunit D)
- RAB27A (RAB27A, member RAS oncogene family)
- FGFR2 (fibroblast growth factor receptor 2)
- AMZ2 (archaelysin family metallopeptidase 2)
- BSPRY (B-box and SPRY domain containing)
- CALML5 (calmodulin like 5)
- ADGRB3 (adhesion G protein-coupled receptor B3)
- IQGAP1 (IQ motif containing GTPase activating protein 1)
- CENPC (centromere protein C)
- CYLD (CYLD lysine 63 deubiquitinase)
- FBXO11 (F-box protein 11)
- EPHB2 (EPH receptor B2)
- APEH (acylaminoacyl-peptide hydrolase)
- CORO1A (coronin 1A)
- APBB2 (amyloid beta precursor protein binding family B member 2)
- MYL9 (myosin light chain 9)
- ASH1L (ASH1 like histone lysine methyltransferase)
- HFE (homeostatic iron regulator)
- HDGFL3 (HDGF like 3)
- AP3S2 (adaptor related protein complex 3 subunit sigma 2)
- CA12 (carbonic anhydrase 12)
- JMJD6 (jumonji domain containing 6, arginine demethylase and lysine hydroxylase)
- DAXX (death domain associated protein)
- AP5S1 (adaptor related protein complex 5 subunit sigma 1)
- DSG2 (desmoglein 2)
- OXA1L (OXA1L mitochondrial inner membrane insertase)
- EHD1 (EH domain containing 1)
- KLHL21 (kelch like family member 21)
- CNOT4 (CCR4-NOT transcription complex subunit 4)
- CCL19 (C-C motif chemokine ligand 19)
- CALM1 (calmodulin 1)
- FKBP4 (FKBP prolyl isomerase 4)
- GFI1B (growth factor independent 1B transcriptional repressor)
- ZNF586 (zinc finger protein 586)
- GABRA4 (gamma-aminobutyric acid type A receptor subunit alpha4)
- METRN (meteorin, glial cell differentiation regulator)
- EIF4B (eukaryotic translation initiation factor 4B)
- PHGDH (phosphoglycerate dehydrogenase)
- SCP2 (sterol carrier protein 2)
- GGTLC2 (gamma-glutamyltransferase light chain 2)
- BABAM2 (BRISC and BRCA1 A complex member 2)
- AUP1 (AUP1 lipid droplet regulating VLDL assembly factor)
- TIMP2 (TIMP metallopeptidase inhibitor 2)
- BAD (BCL2 associated agonist of cell death)
- AAK1 (AP2 associated kinase 1)
- DNAH17 (dynein axonemal heavy chain 17)
